Organism: Homo sapiens
Source: Enrichr library LINCS L1000 Chem Pert
Set type: genes differentially expressed after treatment with a drug or compound
Resource: https://clue.io/

Up-regulated or higher (22):
- CTRB2 (chymotrypsinogen B2)
- CBFA2T2 (CBFA2/RUNX1 partner transcriptional co-repressor 2)
- IFNA2 (interferon alpha 2)
- DHRS2 (dehydrogenase/reductase 2)
- BATF (basic leucine zipper ATF-like transcription factor)
- IGHM (immunoglobulin heavy constant mu)
- EP400 (E1A binding protein p400)
- HSPH1 (heat shock protein family H (Hsp110) member 1)
- AMZ2 (archaelysin family metallopeptidase 2)
- C5 (complement C5)
- GNA15 (G protein subunit alpha 15)
- NOTCH1 (notch receptor 1)
- CASP10 (caspase 10)
- ZNF821 (zinc finger protein 821)
- GYS1 (glycogen synthase 1)
- CACYBP (calcyclin binding protein)
- COQ8A (coenzyme Q8A)
- DSG2 (desmoglein 2)
- DENR (density regulated re-initiation and release factor)
- CDC45 (cell division cycle 45)
- ADH5 (alcohol dehydrogenase 5 (class III), chi polypeptide)
- NAXD (NAD(P)HX dehydratase)

Down-regulated or lower (19):
ITIH4, LPGAT1, PTPRO, KRT31, BIRC3, CPNE6, CPOX, TNFAIP8, TARBP1, PPFIBP2, DICER1, CHML, WASHC3, PPIA, MGRN1, COX7C, PMS2P5, AASS, LGR4

Gene set: CPC004 HT29 6H-triflupromazine hydrochloride-10.0
